Organism: Homo sapiens
Source: Enrichr library LINCS L1000 Chem Pert Consensus Sigs
Set type: genes differentially expressed after treatment with a drug or compound
Resource: https://maayanlab.cloud/sigcom-lincs/#/Download

Up-regulated or higher (248):
ABLIM1, ACSL1, ADAM9, ADAT1, ADIRF, AHNAK, ALB, ALCAM, ALDH1A1, ANXA1, ANXA3, ANXA4, AOPEP, ARG1, ARHGAP29, ATP1B3, BEX3, BGN, C1QB, C1RL, C2CD5, CALD1, CAMK2N1, CAV1, CAV2,
CCL18, CCL19, CCN1, CCNE2, CD40, CDH1, CDH5, CDS1, CEACAM5, CEACAM6, CFI, CHN2, CLC, CLCA2, CLDN1, CLEC7A, CLIC5, COXFA4L2, CPB2, CRISP3, CRK, CRP, CSF2RB, CTSV, CXCL13,
CXCL14, CXCL9, CYB5R2, DDX21, DEFB1, DHCR24, DIO1, DKK3, DMXL2, DRAM1, DSG3, DST, EIF4G1, ELF1, ELP1, ENPP2, ENPP4, EPCAM, EPHA3, ERG, F2R, F5, FAM111A, FDFT1, FDPS,
FGFR3, FGG, FKBP5, FKBP9, FOLR1, FXYD3, GABRP, GC, GNAI1, GOLGA8A, GOLGA8H, GOLM1, GPNMB, GPRC5A, GRB14, GSTP1, HAL, HHEX, HMGN3, HMOX1, HOPX, HOXC6, HSPB8, ID1, IDI1,
IFI27, IGF2BP3, IGFBP2, IKZF1, IL17RB, IL32, INSR, ITGAV, ITGB4, ITPRID2, KAZN, KCNJ16, KLHL41, KLK10, KRT14, KRT16, KRT17, KRT6A, KRT6B, LAMA5, LIMCH1, LRRFIP1, LSM5, LTF, LY6D,
LY75, LYZ, MAF, MAFB, MANSC1, MARCO, MET, MGP, MICALL1, MICALL2, MMP9, MPZL2, MS4A3, MSLN, MSRB1, MTUS1, MUC5B, MYBPC1, MYL2, MYO5C, MYO6, NCK1, NDRG1, NEBL, NEFH,
NFATC3, NNMT, NOTCH3, NQO1, NR2F2, NRCAM, NSDHL, NUPR1, ORM1, P2RY14, PACSIN3, PAH, PDGFC, PDZK1, PDZK1IP1, PERP, PGAM1, PI3, PIEZO1, PIR, PLS3, PLSCR3, PRC1, PVALB, PYROXD1,
QPCT, RAB25, RAB38, RASSF2, RBM47, RETREG1, RFX5, RNF128, ROBO1, RPS27L, S100A10, S100A11, S100A6, S100P, SAMSN1, SAP30, SC5D, SCD, SCEL, SCML1, SCNN1A, SDC2, SELENOP, SEMA6A, SERF2,
SERINC5, SERPINA1, SERPINA5, SERPINB4, SERPINB5, SERPING1, SHTN1, SLC31A2, SLC35D2, SLC6A14, SLCO3A1, SLPI, SMPDL3A, SORBS2, SORD, SPINT2, SPP1, SPRR1A, SPRR1B, SQLE, ST6GALNAC2, STIMATE, SYNGR2, TACC3, TACSTD2,
TBC1D4, TBC1D9, TBL1X, TCIM, TCN1, TMEM45A, TMT1A, TNNC1, TNNT1, TPD52L1, TRIM29, TRPM4, TSPAN8, TWSG1, UCP2, UGT2B4, USP6NL, VAMP1, VEGFA, WASHC4, WNT5A, ZNF185, ZNF318

Down-regulated or lower (246):
CEP57, FARSA, ZNF266, GEM, EPYC, BTG3, TNPO2, SLC4A1, TNIK, JUNB, DVL3, TNFAIP3, HEY1, SLC20A1, NXT1, TIMP4, TMEM164, SRPX, AGAP1, PUF60, G0S2, SPINK2, HNRNPM, CD34, CREB3L2,
TSC22D1, SCG5, KLF10, SFRP1, NBAS, RGS16, CLCA1, CSF3, AGO3, AKT3, GNG4, POLG2, COL6A1, COL4A6, BNC2, DACT1, OGA, TMEM158, ME2, FCMR, SRGN, CIDEC, LAT2, COL11A1, PPP3CB,
RGS2, LPL, KDM5D, IL1A, FMO1, PTPN7, ADORA2B, CCNT1, GPATCH8, IFI44L, AHCYL1, PDP1, SERPINE2, TFPI2, HAS2, ABHD14A, CXCL3, RFC2, SMURF2, TGFB3, CLIC4, GPR18, ZNF544, PPP4R3A, CDYL,
AMIGO2, FABP4, BPHL, MX1, COL6A3, RNF167, PJA1, IFITM1, PDE10A, GJA1, HIVEP2, IL6, RND1, CD300A, ZNF43, FOSB, HTRA1, LAMP5, NID2, OAS1, SPRY4, CD36, MYCL, MN1, SCGB1A1,
KCNK1, LIF, C1QTNF3, ADCY2, GYPC, PRR7, GFPT2, RPS5, RGS4, ALDH1A3, ZSCAN18, ZEB1, KDELR3, ACTG2, CRELD2, GAL, WASF1, SERPINI1, ARHGEF9, ADARB1, THBS2, IL24, ADAMTS1, SLC22A4, AKAP12,
RHOBTB3, CD177, UGDH, CNN1, TRIB2, GATA6, AGPAT1, DBN1, PTN, CGA, TUBB2B, FLRT2, XPO7, ADD2, CCNB1IP1, CRYM, PAK1IP1, COL3A1, HNRNPC, ENC1, IGLL1, RTN1, SLC14A1, FOSL1, DHRS2,
SMYD3, PDLIM3, MBOAT7, PRKCQ, PRF1, LSP1, DUSP5, RIMS3, HOXD1, IER3, ITM2A, CCN5, PDE4D, DUSP6, ZNF423, SMC6, CYP26A1, EIF5A, RRBP1, MTERF3, PARVA, CX3CR1, SPON1, NOLC1, TOMM20,
USP11, PIP, SRC, TTC3, HS2ST1, BBX, PTGIS, IL1B, STX1A, PFN2, SPRY2, AZIN1, NFKB2, PTGS2, DEFA6, SNAI2, CD8A, VTCN1, SCUBE2, LPXN, LRRC17, RPS4Y1, TBL2, TNFAIP6, AP1S2,
ALOX5AP, BDKRB1, ATP2B4, TSPAN31, KIF21B, CHST11, CILP, NOL11, EPHB2, CD200, DUSP2, PPP2R5E, PLIN1, ODC1, IFI6, ZNF586, DHRS3, TLK2, ADH5, ZNF264, ADIPOQ, SPARCL1, PLAT, SPRED2, EGR3,
TIMM9, TUBB2A, AQP1, FSD1, DNTT, LRRC59, ADA, ATP7A, CHAC1, PPP1R15A, CDKN2C, EYA1, TMEM260, DPYSL3, MMD, BCAS2, PHLDA1, IL11, IFIT1, JMJD6, NVL

Gene set: GW-583340
